# E2F4

Organism: Homo sapiens
Source: ChEA3 benchmark signatures
Content: genes that change after knockdown of a transcription factor in a lymphoblastoid line

Genes (600):
AARS1, AARS2, ABCA6, ABCB4, ACER3, ACP2, ADAM8, ADAT3, ADCK1, ADCY10, ADD1, ADIPOR1, AGGF1, AHSA1, AKAP11, AKR7A3, AKT1S1, ALAS1, ALDH2, ALG5, ALOX5, AMACR, AMD1, AMOT, ANAPC11,
ANGPTL6, ANKRD52, ANKRD9, ANXA11, AP1B1, AP1M1, AP3D1, APBB1IP, APOBEC3G, APOBEC3H, APOL1, APOL3, APTX, ARHGAP9, ASCL1, ATP2B4, ATP6V0A1, ATP6V0B, ATP6V1D, ATXN7L3, AVL9, AXIN1, B3GAT3, B4GALT4, BAG5,
BAHD1, BAIAP2L1, BAMBI, BCAR1, BCL2L2, BIVM, BLCAP, BPHL, BTBD2, C15orf61, C1orf122, C8orf58, C8orf76, C9orf40, CACFD1, CALM1, CAPRIN1, CARD6, CASC3, CASP7, CBFB, CBR4, CBS, CCDC120, CCDC174,
CCDC71, CCHCR1, CCND2, CCNE2, CCNI2, CCT4, CD248, CD47, CDAN1, CDC7, CDCA7, CDK2, CDK4, CDK5RAP3, CDKN1A, CDT1, CEBPD, CELF2, CEP43, CFAP119, CFAP91, CHAF1B, CHKA, CHML, CHST15,
CIAO2A, CKS1B, CLDN12, CLEC16A, CLK1, CLK3, CLN3, CLN6, CLSTN1, CNIH2, COA6, COPZ1, COQ10B, COQ9, COX20, COX6C, CRELD2, CRIPAK, CST3, CTDP1, CWF19L2, CYB561A3, CYBRD1, DAPK3, DBNDD1,
DCAKD, DCLRE1A, DDIT4L, DDR1, DDR2, DENND4A, DERL1, DHDDS, DHODH, DHX15, DIPK1A, DLGAP4, DMAC2L, DNAAF2, DNAL4, DNASE1L1, DNASE2, DPP9, DSCC1, DTD1, DTX3, DUSP12, E2F2, E2F4, E2F7,
EARS2, EDEM1, EEF1AKMT1, EIF4EBP1, ELMOD3, ELOVL1, ELP3, EMX1, ENTHD1, EOGT, ERGIC3, ETFB, EXOC1, EXOC4, EXOSC10, EZR, FAAP100, FAM120AOS, FAM149A, FAM234A, FANCI, FBXO21, FBXO22, FCN1, FECH,
FGF11, FHIP1B, FIS1, FKBP15, FLOT2, FLT3LG, FOXD2-AS1, FOXJ3, FOXO4, FRG1, FRMD4A, FUNDC1, FXR2, GADD45B, GALNT10, GATAD2B, GCDH, GCNT2, GDF15, GEMIN2, GFI1, GGTLC1, GHDC, GLCCI1, GMDS,
GMPR2, GNS, GOT2, GPAT4, GRK6, GTPBP3, H1-10, H1-2, H2AC20, H2AC6, H2BC12, H2BC5, H4C8, HAPSTR1, HASPIN, HAUS8, HCN4, HDGFL2, HELLS, HERPUD1, HES4, HINFP, HLA-DRA, HMG20B, HNF4G,
HNRNPA2B1, HNRNPDL, HNRNPLL, HNRNPUL1, HOXB5, HPS5, HRAS, HSPA1L, HSPA4L, HSPA5, IDH3B, IGFBP6, IGFLR1, IGSF8, IL11RA, IL13RA1, IL15, IL4I1, ILK, IMMT, IMPA2, INF2, INPP5F, INTS11, INTS12,
IQSEC1, IRAG2, IRAK1BP1, IRAK2, IRX6, ISG15, ITGB7, ITM2C, ITPK1, ITPKB, ITPRIP, JAG1, JPT1, KAT6A, KBTBD2, KIAA1191, KIAA1671, KIF20A, KIF21B, KIF7, KLF11, KLHDC3, KLHL12, KLK1, KNL1,
LAG3, LAMP3, LCLAT1, LGALS3BP, LHX2, LIMA1, LINC00174, LLGL1, LMCD1, LOC100506548, LRPAP1, LRRC42, LRRC61, LSM3, LUC7L2, LYSMD4, MAIP1, MAN1A2, MAN2B2, MAP3K1, MAPKAPK5-AS1, MARCHF7, MARCKSL1, MAX, MBP,
MCM2, MCM6, MCM7, MCPH1, MCU, MED13L, MEF2A, MESP1, METTL22, METTL4, MFSD6, MGRN1, MIXL1, MLST8, MOXD1, MPC2, MPPE1, MRPL45, MSTO1, MT1G, MTA2, MUC6, MVK, MYB, MYH9,
MYO1E, NAA35, NAPSB, NAXE, NDEL1, NDFIP1, NDRG1, NDUFAF2, NDUFS7, NHLRC2, NIBAN2, NKRF, NQO2, NSFL1C, NSMAF, NSUN6, NUDT16L2P, ODAD3, ODC1, P4HA2, PACSIN2, PAK4, PANK2, PAOX, PAQR4,
PARP14, PARS2, PBX3, PCNA, PCNX1, PCNX4, PDGFA, PDK3, PDLIM1, PEA15, PEX39, PHF12, PHF19, PHKA1, PHLDA3, PHLPP2, PICK1, PIK3C2A, PIM2, PIP4K2C, PITHD1, PITPNA, PKN2, PLS1, PLXDC2,
PMS2, PNPO, POLR1H, POLR2E, POLR3F, PON2, PPFIBP2, PPIF, PPIL3, PPOX, PPP2R1A, PPP2R3C, PPP4R1, PPP6C, PRDM10, PRDM8, PRKAR2A, PRKCD, PRR7, PSD4, PSMB1, PSMG1, PTRH2, PUS7L, RAB11A,
RAB18, RAB2B, RAD1, RAD51D, RAF1, RASA3, RAVER1, RBBP8, RBM17, RBM3, REEP5, RELA, RERE, RFC5, RFTN1, RFWD3, RFX5, RGS14, RHOBTB2, RHOG, RIMKLA, RIPOR1, RMDN3, RMI2, RMND5B,
RNF144A, RNF167, RNF19B, RNF216P1, RNF26, RPL4, RPL6, RPTOR, RPUSD2, RRAGB, RRM1, RRP36, RSL1D1, RTL8A, RTL8C, RTN3, RTN4IP1, RUNDC1, SAC3D1, SAMD9, SAP130, SBNO2, SCAMP3, SEC14L1, SENP1,
SENP2, SEPHS2, SERPINA1, SETBP1, SF1, SF3B4, SH3BP5L, SH3PXD2A, SHOC2, SIL1, SIRT1, SKA1, SKI, SLC10A3, SLC12A6, SLC25A12, SLC25A28, SLC25A43, SLC33A2, SLC35A4, SLC39A6, SLC44A1, SLC44A2, SLC46A3, SLC5A10,
SMARCB1, SMC4, SMG8, SMIM1, SMIM3, SND1, SNHG1, SNHG29, SNRPD2, SPAG5, SPAG6, SPTLC1, SSPN, STARD7, STK16, STK35, STRADA, STRBP, STX11, STXBP2, SUB1, SUPT5H, SUSD1, SUSD6, SUV39H1,
SYT11, TADA3, TAPBP, TAPT1-AS1, TBC1D9, TBXAS1, TCERG1, TCHP, TEDC2, TIGAR, TIMM9, TIPARP, TKFC, TLR4, TM2D3, TMEM131, TMEM164, TMEM177, TMEM185B, TMOD1, TMTC1, TNFRSF14, TNPO2, TNRC6A, TNS3,
TOMM20, TRABD2A, TRADD, TRANK1, TRAPPC1, TRAPPC4, TRIM44, TRIM5, TRPV2, TSPAN14, TSTD1, TTC19, TTC3, TTC9, TUBA1C, TUBD1, TXN2, TXNDC12, UBALD1, UBE2A, UBE3A, UBE4B, UBOX5, UBXN1, UCK1,
UGDH, UNC119B, UNC13C, UNQ6494, USF1, USP14, VAMP2, VMA22, VNN2, VPS26C, VPS41, VTA1, WARS1, WBP2, WDFY4, WDHD1, WDR44, WDR70, WDR75, WDR81, WDR83, WIPF1, WRAP53, XPA, XPC,
XPNPEP3, YTHDC1, YTHDC2, ZBTB22, ZBTB4, ZC3H12A, ZCWPW1, ZDHHC5, ZEB2, ZFC3H1, ZFHX3, ZFTA, ZFYVE26, ZNF124, ZNF16, ZNF197, ZNF358, ZNF473, ZNF584, ZNF611, ZNF671, ZNF684, ZNF688, ZNF691, ZNF776
